Gene set: LJP005 BT20 3H-torin-2-0.12
Species: Homo sapiens
Database: Enrichr library LINCS L1000 Chem Pert
Set type: genes differentially expressed after treatment with a drug or compound
Resource: https://clue.io/

Up-regulated or higher (50):
- AMIGO2 (adhesion molecule with Ig like domain 2)
- APOD (apolipoprotein D)
- ARHGAP26 (Rho GTPase activating protein 26)
- CADM1 (cell adhesion molecule 1)
- CCNG2 (cyclin G2)
- CDK19 (cyclin dependent kinase 19)
- CDKN1B (cyclin dependent kinase inhibitor 1B)
- CHL1 (cell adhesion molecule L1 like)
- CNR1 (cannabinoid receptor 1)
- CTSB (cathepsin B)
- CXCL3 (C-X-C motif chemokine ligand 3)
- DEPP1 (DEPP autophagy regulator 1)
- DHRS2 (dehydrogenase/reductase 2)
- DPP4 (dipeptidyl peptidase 4)
- ELF1 (E74 like ETS transcription factor 1)
- ERBB3 (erb-b2 receptor tyrosine kinase 3)
- FKBP11 (FKBP prolyl isomerase 11)
- GABRP (gamma-aminobutyric acid type A receptor subunit pi)
- GARRE1 (granule associated Rac and RHOG effector 1)
- GBP2 (guanylate binding protein 2)
- H2BC21 (H2B clustered histone 21)
- H2BC8 (H2B clustered histone 8)
- HBP1 (HMG-box transcription factor 1)
- HMGB2 (high mobility group box 2)
- HNRNPD (heterogeneous nuclear ribonucleoprotein D)
- HNRNPDL (heterogeneous nuclear ribonucleoprotein D like)
- ID4 (inhibitor of DNA binding 4)
- IGFBP2 (insulin like growth factor binding protein 2)
- IGFBP7 (insulin like growth factor binding protein 7)
- JMJD1C (jumonji domain containing 1C)
- KRAS (KRas proto-oncogene, GTPase)
- KRT15 (keratin 15)
- KRT23 (keratin 23)
- LBH (LBH regulator of Wnt signaling pathway)
- LGR5 (leucine rich repeat containing G protein-coupled receptor 5)
- LYPLA1 (lysophospholipase 1)
- PDLIM5 (PDZ and LIM domain 5)
- PEG3 (paternally expressed 3)
- PELI1 (pellino E3 ubiquitin protein ligase 1)
- RPS4Y1 (ribosomal protein S4 Y-linked 1)
- RSRP1 (arginine and serine rich protein 1)
- SCGB2A2 (secretoglobin family 2A member 2)
- SERPINA3 (serpin family A member 3)
- SERPINA5 (serpin family A member 5)
- TGFBR3 (transforming growth factor beta receptor 3)
- TMX4 (thioredoxin related transmembrane protein 4)
- TOP2A (DNA topoisomerase II alpha)
- TSPAN5 (tetraspanin 5)
- VAV3 (vav guanine nucleotide exchange factor 3)
- ZNF217 (zinc finger protein 217)

Down-regulated or lower (37):
TNNC1, CDC25A, JMJD6, G0S2, DNAJB1, SERPINB1, SLC35B1, MIR22HG, CCDC86, EGLN3, PHLDA2, EPHA2, MAT2A, HK2, SAMSN1, HPGD, CYB5A, FIS1, IFITM3, CNDP2, PPP1R3C, TMEM45A, ANXA3, CAVIN1, PNP,
SFN, CDA, CEACAM6, ELAVL1, PSPH, FOSL1, AXL, RRS1, TUBB6, ITGAM, CD47, TMSB15A
